N-Nitrosodiethylamine-1.67 mg/kg in Saline-Rat-Spleen-3d
Rattus norvegicus, Enrichr library DrugMatrix

Set type: genes differentially expressed in rat or human cells and tissues after a compound
Resource: https://ntp.niehs.nih.gov/drugmatrix/

Up-regulated or higher (352):
Acsm2, Acta2, Acyp1, Adgre5, Adora1, Adora3, Adprs, Adss2, Aif1, Anapc5, Angel2, Anxa1, Apoe, Arfgef1, Arhgap27, Arhgap45, Arhgdib, Arhgef3, Atp1b3, Atp5f1d, Azi2, Banf1, Bcas2, Bms1, Bpgm,
Bri3, Btf3, Btg2, C17h6orf62-ps1, C18h18orf32, C1qc, C2, Cav1, Ccdc47, Ccl5, Ccni, Cd36, Cd5, Cd53, Cdc25b, Cdc42, Cdk19, Cert1, Chd3, Chd4, Chtopl1, Clic2, Clic5, Clu, Cmpk2,
Cmtr1, Cnn2, Coa5, Copa, Copb2, Cops4, Cops9, Coro1b, Cox5a, Cox7a2l, Creg1, Creld2, Crtc2, Ctdsp1, Ctss, Ctsz, Cul5, Cxcl10, Cxcl11, Cxcl12, Cxcl16, Cxcl9, Cyb561a3, Cycs, Cyp4f6,
Ddx39a, Ddx54, Degs1, Dek, Dhrs1, Dnpep, Dock8, Dohh, Dpp7, Dusp2, Dynll1, Eif3g, Etnk1, Ets1, Fbl, Fbxw11, Fcgr3a, Fermt3, Fgl2, Flna, Fmnl1, Fnbp4, Fth1, G0s2, Gbp2,
Gga3, Gja1, Glb1, Glod5, Glul, Gnb1, Gne, Gpnmb, Gpr4, Grn, Grpr, Gspt1, Gsta2, Gtf3c5, Gzmm, Hal, Hck, Helz2, Hemgn, Herpud1, Hipk1, Hmox1, Hnrnpa1, Hnrnpm, Hprt1,
Hrg, Hrk, Hsbp1, Hspa5, Hspa8, Htra1, Hypk, Ibsp, Icam2, Ifit3, Il2rb, Ilk, Impact, Inhbe, Inpp5b, Ints13, Ipo7, Irf1, Irf5, Irf7, Irf9, Irgm, Itgb2, Jak3, Jchain,
Kcna2, Khk, Klf4, Pnp, Kmt5c, Lage3, Lamtor2, Lck, Lgals3bp, Limd2, LOC100910973, LOC685548, Lrba, Lsp1, Ly86, Lyar, Lyz2, Map2k1, Map3k12, Marcksl1, Mbtps1, Med1, Mgat3, Mkrn1, Mmp2,
Mpnd, Mrfap1, Mrps5, Myadm, Myh9, Myo1g, Myo9b, Nap1l4, Ncln, Ncoa1, Nedd4, Nfe2l2, Nisch, Nkg7, Nlgn2, Nop53, Notch2, Npc2, Npm1, Nptxr, Nubp1, Nudt21, Numa1, Nup210, Nup88,
Oas1k, Oasl, Ostf1, Pabir1, Parp14, Pdia3, Pecr, Pgap6, Pgghg, Pik3cd, Pitpnm1, Pklr, Plaat3, Plac8, Pnrc2, Ppp1ca, Ppp1r18, Ppp1r9b, Prcc, Prex1, Prf1, Prg2, Prkd2, Prph, Prr3,
Psma1, Psma4, Psmb10, Psmb9, Psmd4, Psme1, Psme2, Ptpn18, Ptpn7, Ptprc, Puf60, Pum2, Pycard, Rab24, Rab3ip, Rab5if, Rai14, Rarres2, Rasa3, Rassf5, Rere, RGD1309362, RGD1563521, Rhog, Ripk1,
Ripk3, Rnf10, Rnf114, Rnf5, Rom1, Rpl12, Rpl23, Rpl6, Rps19, Rps20, Rraga, Rrp7a, Rsad2, RT1-Da, S100a4, S100a9, Samd9, Sash3, Sbk1, Scn4a, Scoc, Sdf2l1, Septin1, Septin2, Serp1,
Serpina3m, Serpinb9, Sert1, Sf3b2, Sft2d1, Sgcb, Shisa5, Skap2, Slc35b2, Slc40a1, Slc48a1, Slpi, Smad5, Smap2, Smco4, Snn, Snx2, Sp110, Spats2, Spcs3, Spic, Sptbn1, Srsf5, Sstr3, St3gal5,
St3gal6, Stat1, Stat2, Swi5, Tacr1, Tagln2, Taldo1, Tap1, Tardbp, Tbc1d2b, Tcf7, Tgfbr1, Thoc5, Tln1, Tmed10, Tmem141, Tmem176a, Tmpo, Tnip1, Tns1, Tpm2, Tpm4, Tram1, Trex1, Trim28,
Trim3, Triobp, Trir, Trrap, Tsc22d1, Tuba1b, Tubb5, Txn1, Ube2z, Ubqln1, Ubr4, Uhrf2, Unc93b1, Uqcrc2, Usp18, Usp38, Vps29, Vsir, Wbp2, Wipf1, Yipf1, Yipf5, Zc3h7a, Zfp36l2, Zmat2,
Zmiz2, Zup1

Down-regulated or lower (248):
Abcb6, Abi3bp, Acaa2, Actl6a, Adsl, Alad, Alas2, Alox15, Ankmy2, Ankrd13c, Anp32e, Ap2m1, Arf4, Arl5c, Armc5, Atp5f1c, Atp5mc2, Atp6ap2, Atp6v0b, B3GNT1, Babam2, Bach1, Blk, Bzw2, C1h9orf40,
C1qa, C1qb, C1qbp, Ca2, Calm2, Calm3, Capg, Casp2, Ccl6, Ccnd2, Cd37, Cd40, Cd74, Cdc50a, Cdca4, Cdh1, Cdk1, Cdkn2c, Cdv3l1, Cebpd, Cenpt, Cfl1, Cggbp1, Cib1, Cisd1,
Clcn1, Clec4a3, Clk4, Clns1a, Clta, Cltc, Cnot10, Cnp, Col4a1, Cox18, Cr1l, Ctsf, Dab2ip, Ddx6, Dhrs11, Dnajc9, Dnase1l3, Dusp7, Dyrk2, Ece1, Eef2, Eif2s1, Eif2s2, Eln, Emc10,
Ewsr1, Fcgrt, Fcmr, Fcna, Fhl1, Fkbp5, Foxa3, Fyttd1, Gadd45a, Gars1, Gle1, Gmfg, Gpr88, Gstp1, Hdac1, HIAT1, Hmbs, Hmga2, Hmgb1, Hmgn3, Hspe1, Ifngr1, Il18, Ints14, Ip6k1,
Irf2bpl, Itm2c, Itpa, Jagn1, Jmjd1c, Kdm5b, Kel, Krcc1, Laptm5, Lcp1, Ldha, LOC366772, Lrg1, Lsm5, Lyl1, Lypla2, Maf, Mcm4, Mdh2, Memo1, Mgp, Mif, Mmp14, Mpp1, Mrpl28,
Msl2, Mta2, Mtarc2, Mtmr10, Ndufb8, Ndufv2, Nedd4l, Nek7, Nfe2, Nme2, Nsun2, Nxt1, Orc6, Pacc1, Papola, Pcyt1a, Pdcd2, Pgk1, Phb2, Sag, Polr2g, Ppp3ca, Prdx2, Prim1, Prr13,
Psma5, Psmb3, Psmb4, Psmc1, Psmc2, Ptpn6, Pts, Qki, Rab11a, Rab29, Rack1, Ran, Rbbp6, Rbis, Rbm10, Rbp1, Rcn3, Rcor1, Rfk, RGD1561181, Rmnd5a, Rnaset2, Rnpc3, Rpl10, Rpl10a,
Rpl13a, Rpl32, Rpl35a, Rpl39, Rpp14, Rps10, Rps15, Rps17, Rps3a, Rps5, Rps6, Rps7-ps20, Rps8, Rpsa, Rsbn1, RT1-DMb, Selenof, Selenoh, Selenow, Smox, Snrnp27, Snrpel1, Snx5, Sod1, Son,
Sparc, Spop, Stap1, Stk10, Stmn1, Stt3b, Sub1, Sult1a1, Sypl1, Syvn1, Tagln, Tcf4, Tcp1, Tcp11l2, Tfrc, Timm10, Tmcc2, Tmed7, Tmem256, Tmem50a, Tmod1, Tpt1, Trappc2, Trim27, Trpm7,
Tsc22d4, Tspan3, Txnip, Ube2b, Ube2j2, Ubl3, Ubr7, Ucp2, Uqcrh, Urah, Urod, Use1, Usp33, Vdac3, Vim, Vps51, Wdr1, Xpo7, Ybx1, Ybx3, Zc3h15-ps3, Zdhhc20, Zfx
